Gene list: AZD1390_NCI-H1573
Species: Homo sapiens
Database: Harmonizome dataset Tahoe Therapeutics Tahoe 100M Perturbation Atlas
Description: AZD1390 perturbation in NCI-H1573 cell line (Tahoe Therapeutics)
Set type: drug perturbation
Association: gene-drug perturbation associations by differential expression of gene following drug perturbation
Measurement: gene expression by RNA-seq

Increased expression (100):
- ERO1A (endoplasmic reticulum oxidoreductase 1 alpha)
- GAPDH (glyceraldehyde-3-phosphate dehydrogenase)
- MCL1 (MCL1 apoptosis regulator, BCL2 family member)
- CXCL8 (C-X-C motif chemokine ligand 8)
- ERRFI1 (ERBB receptor feedback inhibitor 1)
- EGR1 (early growth response 1)
- CEACAM6 (CEA cell adhesion molecule 6)
- HSP90B1 (heat shock protein 90 beta family member 1)
- GRAMD1B (GRAM domain containing 1B)
- TXNRD1 (thioredoxin reductase 1)
- ARIH1 (ariadne RBR E3 ubiquitin protein ligase 1)
- GPRC5A (G protein-coupled receptor class C group 5 member A)
- STC1 (stanniocalcin 1)
- ELL2 (elongation factor for RNA polymerase II 2)
- THSD4 (thrombospondin type 1 domain containing 4)
- LDHA (lactate dehydrogenase A)
- PITPNC1 (phosphatidylinositol transfer protein cytoplasmic 1)
- ABL2 (ABL proto-oncogene 2, non-receptor tyrosine kinase)
- LAMC2 (laminin subunit gamma 2)
- NDRG1 (N-myc downstream regulated 1)
- ANXA2 (annexin A2)
- PKM (pyruvate kinase M1/2)
- SPAG9 (sperm associated antigen 9)
- TOP1 (DNA topoisomerase I)
- HSPA5 (heat shock protein family A (Hsp70) member 5)
- PTMA (prothymosin alpha)
- ACTG1 (actin gamma 1)
- GCLC (glutamate-cysteine ligase catalytic subunit)
- CEMIP (cell migration inducing hyaluronidase 1)
- P4HA1 (prolyl 4-hydroxylase subunit alpha 1)
- PHLDA1 (pleckstrin homology like domain family A member 1)
- CEACAM5 (CEA cell adhesion molecule 5)
- NFKBIZ (NFKB inhibitor zeta)
- DNAJC3 (DnaJ heat shock protein family (Hsp40) member C3)
- RAB7A (RAB7A, member RAS oncogene family)
- NFKB1 (nuclear factor kappa B subunit 1)
- CES1 (carboxylesterase 1)
- USP34 (ubiquitin specific peptidase 34)
- TES (testin LIM domain protein)
- PTPRM (protein tyrosine phosphatase receptor type M)
- CSNK1A1 (casein kinase 1 alpha 1)
- PABPC1 (poly(A) binding protein cytoplasmic 1)
- SLTM (SAFB like transcription modulator)
- BLZF1 (basic leucine zipper nuclear factor 1)
- YWHAZ (tyrosine 3-monooxygenase/tryptophan 5-monooxygenase activation protein zeta)
- SEC31A (SEC31 homolog A, COPII component)
- HDLBP (high density lipoprotein binding protein)
- CPE (carboxypeptidase E)
- PGK1 (phosphoglycerate kinase 1)
- CDCP1 (CUB domain containing protein 1)
- IGFBP3 (insulin like growth factor binding protein 3)
- IGFBP5 (insulin like growth factor binding protein 5)
- MYO1E (myosin IE)
- SEMA3C (semaphorin 3C)
- ASPH (aspartate beta-hydroxylase)
- SLC38A2 (solute carrier family 38 member 2)
- FAM13A (family with sequence similarity 13 member A)
- MKI67 (marker of proliferation Ki-67)
- TNFAIP8 (TNF alpha induced protein 8)
- PYGL (glycogen phosphorylase L)
- LMO7 (LIM domain 7)
- VMP1 (vacuole membrane protein 1)
- SHANK2 (SH3 and multiple ankyrin repeat domains 2)
- SIK3 (SIK family kinase 3)
- SAMD4A (sterile alpha motif domain containing 4A)
- JMJD1C (jumonji domain containing 1C)
- FNDC3B (fibronectin type III domain containing 3B)
- ITGB1 (integrin subunit beta 1)
- PDIA3 (protein disulfide isomerase family A member 3)
- LOC112694756 (uncharaterized LOC112694756)
- NFAT5 (nuclear factor of activated T cells 5)
- AKAP12 (A-kinase anchoring protein 12)
- ZFAND3 (zinc finger AN1-type containing 3)
- ANKRD17 (ankyrin repeat domain 17)
- GSK3B (glycogen synthase kinase 3 beta)
- SLC9D1 (solute carrier family 9 member D1)
- TRIP12 (thyroid hormone receptor interactor 12)
- EXT1 (exostosin glycosyltransferase 1)
- SIPA1L1 (signal induced proliferation associated 1 like 1)
- EPAS1 (endothelial PAS domain protein 1)
- LAMA4 (laminin subunit alpha 4)
- EZR (ezrin)
- ACSL3 (acyl-CoA synthetase long chain family member 3)
- FLNB (filamin B)
- TMSB10 (thymosin beta 10)
- ATP11A (ATPase phospholipid transporting 11A)
- CAV1 (caveolin 1)
- INTS6 (integrator complex subunit 6)
- BPTF (bromodomain PHD finger transcription factor)
- AGPAT4 (1-acylglycerol-3-phosphate O-acyltransferase 4)
- P4HB (prolyl 4-hydroxylase subunit beta)
- TAOK1 (TAO kinase 1)
- BCAR3 (BCAR3 adaptor protein, NSP family member)
- MAGT1 (magnesium transporter 1)
- NF1 (neurofibromin 1)
- ETS1 (ETS proto-oncogene 1, transcription factor)
- BZW1 (basic leucine zipper and W2 domains 1)
- SRRM2 (serine/arginine repetitive matrix 2)
- MCTP1 (multiple C2 and transmembrane domain containing 1)
- RAB1A (RAB1A, member RAS oncogene family)

Decreased expression (100):
RPS3, LRP1B, MT2A, ADGRF1, NFE2L2, EGFR, RPS12, CYP1B1, MYOF, VOPP1, RPL11, RACK1, GULP1, RPL19, RPL37A, TPT1, RPL31, TMTC2, IFI44L, NACA, AKR1C1, TIPARP, RIMS2, RPS29, DDX17,
NTN4, SP100, B2M, RPL9, LOC102724023, RUNX1, NR3C1, FAT1, RBPJ, RPS8, TNS3, SEC61G, RPS15A, UQCRB, PDLIM5, RPL8, S100P, TMEM165, RSU1, RPS23, FHL2, IRS2, GPC6, TIAM1, EFNA5,
HERC4, RPL17-C18orf32, CD163L1, NRIP1, RPL13A, RPL26, RPS4X, PIK3R3, RPL30, RPS27, RPL27, CAMK2D, CP, RPS17, DSTN, RAB10, MGST1, TRIM56, TBC1D8, MLPH, AEBP2, PRDX1, STC2, ADGRV1, GSTP1,
GIGYF2, NTSR1, PMP22, RPL12, PRG2, DHFR, GPC5, RNF213, RPS10, RAB27B, MT1X, ATAD1, TRPS1, YBX3, SMAD4, PM20D1, PRMT9, NEBL, NCEH1, GUK1, ZNF644, ABCC3, MAP3K8, CHST15, ABCC2
